Organism: Homo sapiens
Source: CM4AI KOLF21J CRISPRi Gene Perturbation Atlas, Harmonizome

Up-regulated genes (232):
KIF4A, NRG2, CARD9, CWH43, DLK2, SYCP3, BTNL3, IFNLR1, GAS2L2, TCIM, SPEF1, KCNA6, IZUMO4, HTR1D, PRG3, KLHL26, CNTNAP4, CCDC9B, EMD, NMT2, IDO2, KIFC2, PCDHB6, ERICH4, SLC16A6,
CD93, GPR50, DNASE2B, AMN, H2BK1, PSORS1C1, OR56B1, PNPLA1, PSD2, DEFB135, GBP3, SAG, TCF25, UGT1A10, CEL, SELPLG, RIT1, NKPD1, EBAG9, TREH, NPC1L1, DHRS9, SOCS6, HCN2, TSPAN15,
SPATA31C1, CLEC4G, GNLY, GNAT3, EEF1G, LCNL1, ANGPTL3, RBBP8NL, CTAGE9, PSG9, CD6, TRIM77, ACADL, TEX101, MUSK, OR1L6, IMPG2, NCAPD2, CEP55, MUC22, RAB3IP, SLC5A8, ERLN, HBA2, ADH7,
C3AR1, NACA2, LRRN4CL, LILRB4, IRF7, FCMR, MS4A10, F5, GTF2A2, FTH1, FCGR2B, SHOX2, CFAP206, S100Z, BTNL8, CHAD, CLEC14A, SLC7A4, EIF3K, TMEM212, MYH2, HSPB7, HBZ, SPACA9, TEX19,
ASCL5, OR2AJ1, ALX4, EID2B, SPACA5, TCEA3, BLACAT1, TPCN1, SIPA1L1, BHLHE40, PLXNB3, ZNF99, IRGC, PCDH8, DUS1L, LBX2, MC5R, FSIP2, OR2A1, MPC2, UPK3BL2, HTR1B, CLEC7A, ANKRD53, LAPTM5,
PATE1, RCSD1, RIMBP2, ZSCAN4, CFAP47, GABRA6, TBC1D21, FGF16, KCNJ15, TSPAN1, TUBB8, PIP5K1C, KLRF2, GAL3ST2, TNIP1, ACMSD, USP17L7, ABHD14B, HNF1A, HYOU1, GRXCR1, SMCO3, HES5, SLC39A5, ANAPC15,
CIBAR2, ABCA6, SIDT1, NUTM2A, CARD16, CBLIF, COX8C, SOSTDC1, ERVW-1, ROS1, MYO1A, CROCC2, PNMA6F, SMIM5, TMEM191B, GDF6, C8orf89, HES7, LTF, VAV1, SIRPB2, TNFRSF11B, TCAF2, RGCC, PAX2,
UPK1A, KRT17, HHATL, ILKAP, POU3F2, FAM167A, SELENOS, OR2B6, OR10A2, CNTF, XCL1, FKBP3, AADACL3, CXCL2, SAMD4A, PIWIL3, TMEM52, ZAR1, PRB4, AVPR1B, SCNN1G, WFDC9, CCAR2, ADI1, SMIM10,
TLE7, GCSAML, OR13A1, CPAP, ACSM4, CTXND2, TAGLN, DRD5, ACVRL1, SLC25A35, THSD8, IGF2, LCT, SOWAHB, PIGZ, C2orf80, ARGFX, GJB3, FOXE3, SLC22A16, RGS20, OC90, CCND3, HGFAC, SLC15A1,
H2BW2, PHOSPHO2-KLHL23, ITGB3, CAMK1D, ASPA, C8orf82, S100A9

Silenced gene: LEPROT
